Set: Sotalol
Species: Homo sapiens
Database: Enrichr library LINCS L1000 Chem Pert Consensus Sigs
Set type: genes differentially expressed after treatment with a drug or compound
Resource: https://maayanlab.cloud/sigcom-lincs/#/Download

Up-regulated or higher (244):
KLHDC3, HPCA, UCHL1, SYT1, PLIN2, PFKP, PCCB, ACSL1, SLC38A10, RFX5, ZBTB18, CHGB, ALCAM, SREBF1, MTPAP, PI4KA, RND3, ERAP2, SLC4A1, CCNB1, VSNL1, RACGAP1, APLP1, TMEM158, CORO1C,
ABHD17A, DNAJA3, NARS2, UBE2J1, NEDD9, LRRC8D, ATP2B4, PMM2, SNAP25, USP7, CES1, ATP6V1D, FASN, PDP1, SLC5A6, YME1L1, DLD, SOX11, SLC6A8, SEMA3C, MPHOSPH8, LMNB2, PLEKHA1, PIP, ADRB2,
GRIA2, BCL11A, PGD, NAGK, NR2F6, PCLO, STMN2, NT5DC2, ADH1B, DHCR7, HDHD5, DHCR24, CRKL, CNTNAP2, AUTS2, SLC26A3, CADM1, RUFY3, MXI1, RXRA, CRIP2, SOX4, RPL10, CARHSP1, SIAH2,
CKB, PRKCB, VPS37C, CDKN1C, ILF2, ZKSCAN1, FADS2, SPTSSA, DPYSL3, CD247, PCP4, SEPHS1, GPR37, BEX1, MCOLN1, ARHGEF9, UBE2S, SMARCA1, RIMS3, NAXD, DHTKD1, FAM171A1, KIF20A, NTAN1, JCHAIN,
FLRT3, RPS6KA5, GABBR1, FNDC3B, ALDOC, NEBL, RNF5, MAPK1, AKAP12, BPHL, IDI1, PNKP, PRKACB, MAGEA3, IMPA2, ECHDC3, AUH, RRS1, PEA15, PPME1, SRPK2, RPS5, ARHGEF4, TOX3, PON3,
CDC20, MAGED1, SCNN1A, CCNE2, CXCL9, CALML5, CDC25B, RRAS2, NSG2, CEP55, RTL8C, CDC37, RNH1, GJA1, PIH1D1, SLC25A37, ABAT, PON2, ACADVL, SLC26A2, BTN3A2, GPM6A, TMSB15A, RBFOX1, DNASE1L3,
WDR45B, PIP4K2A, FABP1, PCK1, GPI, RNF167, IGHMBP2, RAD23B, SCD, ADGRE5, CRK, MAGEA6, AKR1C3, DDX21, MMP11, EXOSC4, KLF11, IL2RG, HLF, EMP2, GSTA4, PCSK1N, P4HB, SHTN1, ENO1,
MEX3D, PPP2R5C, ANXA6, NTS, ATXN1, AXIN1, PRKCZ, WDR13, EPB41L4B, PPP3CB, EPCAM, F12, LMO3, ACAT2, EXT1, CA11, YPEL1, ARPP19, UGP2, ALOX5, CXADR, PEG10, HIRA, CA2, FBXL12,
RGS4, TFDP2, TGFBR3, TKT, VTCN1, DGKZ, CDC42EP3, TPD52L1, MEPCE, NPY, SERPINI1, PDGFC, CXCL12, STAT1, TUBB2A, PRPF19, APOBEC3B, PRSS8, LUM, NUMA1, ANK2, RBM34, GGH, ACSM3, MRPS16,
ASPM, PPP3CA, CKS1B, TM7SF2, LMO4, GNA11, KYNU, IGFBP5, CXCL13, NRN1, ID1, DGLUCY, YES1, ACOT7, LRRC1, DACH1, FGF13, COCH, PRC1

Down-regulated or lower (249):
KCTD12, LPAR6, TGFBI, CSRP1, RHOBTB1, NFATC1, BICD1, RNASE1, UGCG, PTPRZ1, PDLIM4, TMEM97, PACSIN3, KRT17, ZNF586, TRAF3IP2, KCNJ15, SERPINB1, SPATA20, OSBPL3, CYP1B1, TFPI, DAB2, HSPA1A, MEIS1,
NMRK1, CDKN2A, FCGBP, MTUS1, TBX2, ALPP, CYB561, IFRD2, CTSE, UBE2A, KLK11, IER5, NAT1, DACT1, SLCO2B1, OLR1, TBXA2R, EYA2, ESR1, AHNAK2, TPPP3, ICAM2, DZIP1, MCAM, MMP9,
MAP1LC3B, REG3A, KRT13, TIMM9, IL1R2, TFF1, HS3ST1, C3, RGS5, COXFA4L2, CCL20, TCN1, S100A8, ANGPT2, PLTP, FMOD, TIMP4, CD14, PLAT, TGFA, MUC5AC, KRT14, RASSF2, PLAU, LTBP2,
RGCC, GOLT1B, HOXA5, TMEM176A, PLLP, STATH, DAAM1, SEL1L3, BMP2, TNFAIP6, RBPMS, JUN, ANXA10, PDGFD, ADAM28, CHST11, SIK1, DRAM1, PCSK5, ZFP36L1, TCTN2, LCN2, SPATS2L, CNOT4, SUMO3,
SPRY1, ALDH1A1, DSG3, ETV5, VWF, TYROBP, GAPDH, SLC4A4, UFM1, SAMSN1, MGLL, NES, BHLHE41, TMEM176B, RPS27L, MXRA5, PPBP, HSPA8, REG1A, FGFR3, SPRR3, AHR, CXCL8, AQP1, CRELD2,
FABP5, SCGB2A1, THBS1, PAPSS2, TFF2, IFITM3, GSTK1, FPR1, FXYD5, PSCA, KDM5D, CXCL5, PROM1, BIK, HSPH1, ADORA3, ITGA6, ARHGDIB, VAMP8, NRP2, RUNX1, E2F2, KRT15, PCNA, BMP6,
NPAS2, ANXA9, RASIP1, BGN, CD163, COL5A1, LYZ, RAMP1, ADGRG2, IFITM2, LGALS9, F13A1, NPTX2, MMP7, MINDY1, MYLK, TM4SF4, VCAM1, PABPC3, SLC20A1, MAST4, BPGM, IL1RN, GALC, COL15A1,
NRP1, TOB1, ENG, ELK3, SPRY4, NRCAM, MMP1, IL17RB, MFNG, S100A11, CD34, CXCL6, EIF1AY, ANPEP, DOK5, TSPAN3, CXCL1, FCGR2A, STOM, LXN, CCN1, F3, BCL2A1, MUC16, RGS1,
LTF, COL6A3, TM6SF1, MT1M, KLK6, HSPB8, CD40, HP, TACSTD2, ZNF423, ADIRF, SLC39A8, MYH11, LAMA3, OLFML2B, FBXO11, DHRS7, CSF2RB, CTSZ, SRGN, PPP2R2B, HSPA5, SLCO3A1, SYNM, ANO1,
CLDN10, RPS4Y1, GUCY1B1, SSPN, EPB41L1, DDX3Y, MMP10, SRPX2, MUC5B, PTPRE, CDKN1A, EFEMP1, WASL, TRIM29, ANXA1, APBB2, SCG5, BPIFA1, LTBP1, PLCXD1, PPP1R3C, CHL1, ITGB4, CYBA
